Gene list: niflumic acid-5490
Species: Homo sapiens
Database: Harmonizome dataset CMAP Signatures of Differentially Expressed Genes for Small Molecules
Set type: small molecule perturbation
Association: gene-small molecule associations by differential expression of gene following small molecule perturbation
Measurement: gene expression by microarray

Increased expression (100):
- ACTR5 (actin related protein 5)
- AKAP9 (A-kinase anchoring protein 9)
- ALDH1L1 (aldehyde dehydrogenase 1 family member L1)
- APOM (apolipoprotein M)
- ATOSB (atos homolog B)
- BLVRA (biliverdin reductase A)
- BST2 (bone marrow stromal cell antigen 2)
- BTG3 (BTG anti-proliferation factor 3)
- CACNA2D2 (calcium voltage-gated channel auxiliary subunit alpha2delta 2)
- CACTIN (cactin, spliceosome C complex subunit)
- CASP1 (caspase 1)
- CAVIN1 (caveolae associated protein 1)
- CCDC93 (CCC complex scaffolding subunit CCDC93)
- CCNO (cyclin O)
- CNR1 (cannabinoid receptor 1)
- COA1 (cytochrome c oxidase assembly factor 1)
- CPA4 (carboxypeptidase A4)
- CSF1R (colony stimulating factor 1 receptor)
- DCN (decorin)
- DDX60 (DExD/H-box helicase 60)
- DNAJB12 (DnaJ heat shock protein family (Hsp40) member B12)
- DOK1 (docking protein 1)
- DTX2P1-UPK3BP1-PMS2P11 (DTX2P1-UPK3BP1-PMS2P11 readthrough, transcribed pseudogene)
- EIF2AK2 (eukaryotic translation initiation factor 2 alpha kinase 2)
- ELMO2 (engulfment and cell motility 2)
- EPHB2 (EPH receptor B2)
- FAM149B1 (family with sequence similarity 149 member B1)
- FDPS (farnesyl diphosphate synthase)
- GAB1 (GRB2 associated binding protein 1)
- GIMAP5 (GTPase, IMAP family member 5)
- GPR176 (G protein-coupled receptor 176)
- H2AC13 (H2A clustered histone 13)
- HERC6 (HECT and RLD domain containing E3 ubiquitin protein ligase family member 6)
- HNMT (histamine N-methyltransferase)
- IFI27 (interferon alpha inducible protein 27)
- IFI6 (interferon alpha inducible protein 6)
- IFIH1 (interferon induced with helicase C domain 1)
- IFIT1 (interferon induced protein with tetratricopeptide repeats 1)
- IFIT5 (interferon induced protein with tetratricopeptide repeats 5)
- IFITM1 (interferon induced transmembrane protein 1)
- ING2 (inhibitor of growth family member 2)
- IRF7 (interferon regulatory factor 7)
- IRF9 (interferon regulatory factor 9)
- ISG15 (ISG15 ubiquitin like modifier)
- ITM2A (integral membrane protein 2A)
- KCNMB1 (potassium calcium-activated channel subfamily M regulatory beta subunit 1)
- KIR2DL3 (killer cell immunoglobulin like receptor, two Ig domains and long cytoplasmic tail 3)
- KLHL24 (kelch like family member 24)
- KRT38 (keratin 38)
- LAMP3 (lysosome associated membrane protein 3)
- LMF1 (lipase maturation factor 1)
- LOC100131532 (uncharacterized LOC100131532)
- LRP6 (LDL receptor related protein 6)
- MFN2 (mitofusin 2)
- MRPS18C (mitochondrial ribosomal protein S18C)
- MX2 (MX dynamin like GTPase 2)
- MYOF (myoferlin)
- MZF1 (myeloid zinc finger 1)
- N4BP2L1 (NEDD4 binding protein 2 like 1)
- N4BP3 (NEDD4 binding protein 3)
- NSD2 (nuclear receptor binding SET domain protein 2)
- OAS1 (2'-5'-oligoadenylate synthetase 1)
- OAS2 (2'-5'-oligoadenylate synthetase 2)
- OAS3 (2'-5'-oligoadenylate synthetase 3)
- OASL (2'-5'-oligoadenylate synthetase like)
- PARP12 (poly(ADP-ribose) polymerase family member 12)
- PAX2 (paired box 2)
- PLD1 (phospholipase D1)
- PLD2 (phospholipase D2)
- PLSCR1 (phospholipid scramblase 1)
- PLXDC1 (plexin domain containing 1)
- PMCHL1 (pro-melanin concentrating hormone like 1 (pseudogene))
- POFUT1 (protein O-fucosyltransferase 1)
- POLDIP3 (DNA polymerase delta interacting protein 3)
- PTGS1 (prostaglandin-endoperoxide synthase 1)
- RAD51 (RAD51 recombinase)
- RIGI (RNA sensor RIG-I)
- SAMD4A (sterile alpha motif domain containing 4A)
- SCN10A (sodium voltage-gated channel alpha subunit 10)
- SHFL (shiftless antiviral inhibitor of ribosomal frameshifting)
- SLC16A5 (solute carrier family 16 member 5)
- SLC67A1-AS (SLC67A1 antisense RNA)
- SLC7A8 (solute carrier family 7 member 8)
- SMTN (smoothelin)
- SMURF1 (SMAD specific E3 ubiquitin protein ligase 1)
- SP100 (SP100 nuclear body protein)
- SP110 (SP110 nuclear body protein)
- SRC (SRC proto-oncogene, non-receptor tyrosine kinase)
- STAT1 (signal transducer and activator of transcription 1)
- STK11 (serine/threonine kinase 11)
- TAB1 (TGF-beta activated kinase 1 (MAP3K7) binding protein 1)
- TBCD (tubulin folding cofactor D)
- TSFM (Ts translation elongation factor, mitochondrial)
- TSPAN32 (tetraspanin 32)
- TYRP1 (tyrosinase related protein 1)
- UNC119 (unc-119 lipid binding chaperone)
- UPK2 (uroplakin 2)
- UTS2 (urotensin 2)
- ZNF407 (zinc finger protein 407)
- ZNF532 (zinc finger protein 532)

Decreased expression (97):
FADS3 ZNF747 SKI LAMA3 PRSS16 P2RX4 CARS2 ZNF787 MC1R MED9 ODF2 DGKE TRPV1 ONECUT2 ENO2 NPY5R GMEB1 LCP1 SLC25A40 PODXL2 SPINK4 ADTRP SGTA PEX26 RAPGEFL1
INO80D RASSF1 P4HA1 GNA13 PTCD2 CD83 STAG3L4 IRF6 MICALL2 ZNF74 C1QTNF3 ZNF639 CNNM1 VAX2 NOCT QPCT CENPO FBXW7 SLC10A3 F2R POLA1 TMEM183A SLC4A8 RNF19A BAG4
DFFB ZNF276 SULT1E1 SRPX TESC PIM2 PACSIN3 FURIN RNF146 ASB7 TPST2 PLCB3 MAMLD1 SEC61A2 STK16 PLEKHA6 C5 JMJD4 GSTCD LSM14B SLC26A2 PILRB SCAF4 SMG9 NPL
MAPKBP1 XAB2 CLDN15 ZSCAN26 ABHD14A SLC2A8 INPP5E DSCAM SLC9A1 CCNL2 BTF3P12 ZNF862 TM6SF1 FAAP100 GALT LMCD1 BBS7 PRSS22 GPX2 PLEKHO2 MYO1F ABHD18
